Gene set: Xylometazoline
Species: Homo sapiens
Database: Enrichr library LINCS L1000 Chem Pert Consensus Sigs
Set type: genes differentially expressed after treatment with a drug or compound
Resource: https://maayanlab.cloud/sigcom-lincs/#/Download

Up-regulated or higher (243):
ABCG2, ACKR1, ACTG2, ACTR10, ADAMTS5, ADGRG2, AFP, AGR2, AKR1C1, AKR1C2, AKR1C3, ALB, ANKRD10, ANPEP, APOA1, APOA2, APOB, APOC1, APOD, ARF6, ARG1, ARL4A, ASAH1, ATP2B2, ATP5MG,
ATP6V1D, BAG2, BANK1, BASP1, BEX1, C1S, C3, CA2, CADPS2, CAMK2N1, CANT1, CAV1, CCL13, CCN3, CCNB1, CCNB2, CD34, CD52, CD58, CDC42, CDKN3, CGRRF1, CHN2, CKS2, CLDND1,
CLGN, CLIC2, CLIC4, CLK4, CNN1, COA1, COCH, COL15A1, CPOX, CRAT, CRBN, CRKL, CSTA, CXCL8, DBF4, DCLK1, DCUN1D1, DEFA4, DHRS7, DKK1, DNAJB9, DUSP11, E2F6, EAPP, EHF,
ELOVL2, ENY2, EPS8, ESR1, ETNK1, F13A1, FABP1, FBXO3, FGG, FGL1, GAD1, GMFB, GOLT1B, GPX2, GRB7, GREB1, GRIA2, GTF2B, GTPBP8, GULP1, HDAC9, HHEX, HMGCR, HMGCS1, HOXA10,
HPGD, IDI1, IFI27, IGF1, IGF2BP3, IL17RB, IMPA1, IRS1, ISCA1, ISOC1, ITGAE, ITGB1BP1, ITM2A, JARID2, KANSL2, KLHDC2, KRT10, KRT15, KRT19, KRT5, LAMP5, LAMTOR3, LBH, LEMD3, LGALS3,
LRIF1, LTF, MAOB, MAP3K4, MED21, MFN1, MGST3, MICAL2, MMP7, MMP9, MSMO1, MTERF3, MXRA7, NAT1, NCAM1, NCK1, NFATC3, NGLY1, NR2F6, NUSAP1, OAT, ODC1, ORC4, ORC5, OSER1,
OSR2, PAGE4, PCP4, PCTP, PDCD10, PDGFC, PDLIM3, PID1, PKIA, PLCB1, PLEKHA5, PLEKHF2, PLPP1, POLR1D, PPM1A, PPM1D, PRKCB, PSMA2, PSMA3, PSMA6, PTGDS, PTN, PTRH2, PYROXD1, RAB32,
RAMP1, RBM6, RBM7, RBP1, RELN, RFC4, RNF103, RRAGC, RRP8, RSRP1, RTN1, RUBCNL, S100A8, S100A9, S100P, SCAND1, SCGB1D2, SCGB2A2, SCML1, SCML2, SCN3A, SELENOP, SERPINA3, SERPINE2, SFN,
SFRP4, SLC25A46, SLC30A1, SLC35G2, SLCO2B1, SMAD1, SMAD5, SMG8, SMURF2, SPINK1, STEAP1, STK17A, SYT1, TBPL1, TCEAL1, TCF4, TCIM, TEX10, TF, TFPI, TFRC, THAP12, TIMM9, TLE1, TMEM70,
TMSB15A, TP63, TPBG, TRIB2, TSPAN5, TSPAN7, TSPYL5, TUBB2A, TXNDC9, UGCG, UGDH, UGT2B4, UNC50, UQCRQ, VEZF1, WDR47, ZNF586, ZW10

Down-regulated or lower (250):
PBXIP1, KCNQ1, FLT3, MYH10, DGAT1, MFSD12, MDFIC, DDR2, NID1, EDN1, PPDPF, ADA, MBOAT7, FOSL2, SEL1L3, AHNAK2, HIBCH, PER1, FOSB, FHL2, AUTS2, SYNPO, IVNS1ABP, FSCN1, LDOC1,
EIF3A, FNDC3B, CTBP2, UFC1, HNRNPA2B1, HNRNPA3, MIA, HDLBP, PPP2R5E, SLAMF7, PPP1R13L, KAZN, HNRNPH3, EFHD1, SERPINE1, CBS, ISYNA1, C1QBP, HTATSF1, RNPEP, PDZK1IP1, MAGEA4, HNRNPU, CALR, KLK8,
ID1, DOK5, HSPH1, WWTR1, MXRA5, CRNN, ABLIM1, MZB1, TBXAS1, FTO, FUT1, EHMT2, HPSE, EEF2, OLFML2A, HUWE1, UBAP2L, TLN1, GALNT2, DBN1, CERS2, CYREN, ITPR3, TGOLN2, ADGRG6,
PBX3, CAPG, LIMCH1, IGFBP3, MSLN, CBX1, LY6E, COTL1, HSPB1, VPS28, UBB, AKT1, TLE5, ATN1, HDGFL3, BSG, MAGEA12, FXYD5, COL5A1, CRABP1, PRDX3, ACADVL, GTF2I, NES, MAGEA3,
CTNND1, PWWP3A, SLC12A7, DUSP1, SLC39A4, SLC7A7, PGGHG, WNK1, COLEC12, PARVB, PPL, SAMSN1, MAMLD1, BMP6, PLAAT3, IFRD2, COL8A1, CASP10, OSBPL10, HIP1, TGM3, SMAD6, SLC22A17, CSGALNACT1, TIE1,
HMG20B, SST, CDA, MINK1, SORBS3, NR3C1, TOMM20, GPX1, JCHAIN, ALDH2, ALDH3B1, RRBP1, DUOX2, SCAMP4, UBQLN2, GPC4, WDR18, PXDN, ACAA2, ERBB3, GPX4, NID2, EIF4H, POU2AF1, ATG3,
GSN, EN1, AZU1, SLPI, PIEZO1, TICAM1, ADA2, AGRN, EIF5A, AMPD2, LARP1, FABP6, PFN1, BCAM, SLC14A1, CTNNA1, FLI1, TCF7L1, STC2, PPIB, CDC42BPB, FOLR1, CSDE1, BMP2, TPM2,
KIF5B, RUNX1T1, ANP32E, CHP1, SIX3, SPATA20, ELAVL1, WLS, NLRP2, S100A11, GSTP1, PMVK, FOXF2, CPSF1, PAFAH1B1, JAG2, CD81, SLC7A8, IGLL1, MPDU1, EFEMP1, USP11, HSPD1, TLR4, ZFP36,
TNFRSF21, DAZAP1, PFAS, GRINA, GSTK1, BGN, NDUFS2, SOD3, SORBS2, IQGAP1, OXA1L, APOBEC3A, TOR1AIP1, COL9A3, MYBL2, TIMP2, SIRPA, PLEC, FMO2, ACKR3, SHC1, COL6A1, SIRT3, RUVBL1, DAAM2,
KLK10, SORL1, NTS, PRKCSH, NR4A2, SFRP1, MSN, ATP8B1, ATP9A, PTBP1, ETS2, PFKFB3, CNN2, KCNJ15, RNF167, COL5A2, RBM34, SLC7A1, EIF2S3, SCRIB, TSPO, CD74, PLXNB2, COL9A2, SLCO4A1
